Organism: Homo sapiens
Source: Enrichr library LINCS L1000 Chem Pert
Set type: genes differentially expressed after treatment with a drug or compound
Resource: https://clue.io/

Up-regulated or higher (23):
- SMNDC1 (survival motor neuron domain containing 1)
- UBE2C (ubiquitin conjugating enzyme E2 C)
- CDH3 (cadherin 3)
- CPD (carboxypeptidase D)
- CHRNA9 (cholinergic receptor nicotinic alpha 9 subunit)
- JUN (Jun proto-oncogene, AP-1 transcription factor subunit)
- DCAF10 (DDB1 and CUL4 associated factor 10)
- C2CD5 (C2 calcium dependent domain containing 5)
- GRID2 (glutamate ionotropic receptor delta type subunit 2)
- C11orf71 (chromosome 11 open reading frame 71)
- NPHP4 (nephrocystin 4)
- CEP76 (centrosomal protein 76)
- HSD17B11 (hydroxysteroid 17-beta dehydrogenase 11)
- NR0B2 (nuclear receptor subfamily 0 group B member 2)
- ASRGL1 (asparaginase and isoaspartyl peptidase 1)
- PRCP (prolylcarboxypeptidase)
- FAM50A (family with sequence similarity 50 member A)
- ADH5 (alcohol dehydrogenase 5 (class III), chi polypeptide)
- C2CD2L (C2CD2 like)
- PTK2B (protein tyrosine kinase 2 beta)
- ADCY2 (adenylate cyclase 2)
- NR0B1 (nuclear receptor subfamily 0 group B member 1)
- NPAS1 (neuronal PAS domain protein 1)

Down-regulated or lower (5):
AMDHD2, DSG2, LDAH, NRCAM, ZNF132

Gene set: CPC012 A375 6H-12k-516s-10.0
